Genes Up-Regulated In Htt-N171-82Q Vs Htt-N171-19Q Changed Genes In Rat Striatal Neurons GSE1918
Mus musculus, Enrichr library HDSigDB Mouse 2021

Study: GSE1918
Set type: gene signatures collected for Huntington's disease research
Resource: https://www.hdinhd.org/

Genes (66):
A2m, Aatf, Anxa1, Asns, Bloc1s4, Btg3, Calb1, Cbr1, Ccnb1, Cks2, Cmbl, Cp, Dclk1, Dpm1, Ech1, Efhd1, Exoc7, Fmc1, Gadd45gip1, Gas5, Gfer, Glmn, Gpnmb, Gsn, H2ac19,
H2aj, Hopx, Hspa1a, Hspa1b, Hspb1, Igfbp7, Lgals1, Lhfpl2, Mkrn1, Mnat1, Nfyc, Nol3, Paxbp1, Pdlim7, Pnisr, Pnn, Prepl, Qdpr, Qpct, Ramp2, Rbp1, Rnf25, S100a10, S100a4, Scfd1,
Scin, Scn7a, Serping1, Sin3b, Smpdl3a, Spaca6, Srsf9, Stk3, Timm10b, Timp1, Tmem176b, U2surp, Ube2l6, Ubr1, Vim, Zranb2
